K562 SRT2104 1ΜM 24H
Homo sapiens, Enrichr library Sciplex Drug Perturbation Signatures 2025

Set type: genes differentially expressed after treatment with a drug or compound
Resource: https://jaspar.elixir.no/

Up-regulated or higher (499):
EXOC4, TPGS2, SPATC1L, TTC28, TRPM7, MAPK1, UBE2H, NKTR, TNRC18, DNMT1, CEP170, RUFY2, LYRM4, ARL15, RFC5, KIAA0232, SLC2A13, ACVR1, UBE2N, ROBO2, RBM20, SIPA1L1, IPO9, STAU2, NIPBL,
PPM1E, TOP6BL, GALNT5, CUX1, PRR16, E2F3, KIF5B, SLAIN2, LTAP1, COPA, SERP1, GGA1, HS3ST3A1, CCDC124, EYA3, LARP1, STARD7, MPHOSPH9, LEMD2, MYO1D, MRPL14, PTAR1, PNPLA8, CPT2, LRCH3,
STK4, ZEB2, USP6NL, PKP4, KDM2A, PSMC4, TRIP12, KYAT3, DDX23, POLR3A, MPZL1, UNK, NFATC2IP, KPNA6, CHEK1, ATE1, PPP1R12B, PAN3, ARHGAP18, SLC20A2, HMBOX1, OTULIN, RAB8B, AHI1, SPC25,
DCAF6, SCN9A, FAM222B, PARG, ATL2, EIF2B3, ADARB1, UBAC2, SMURF2, TXNDC9, POM121, LATS1, AKAP10, EMSY, NDUFS1, MFHAS1, KLHDC10, MBOAT7, SNX6, CTPS2, NUP153, PPP1R12A, IP6K1, ANK1, TPM3,
ZBTB20, ANAPC7, TRAPPC3, ACBD3, HID1, TRPS1, TNIK, ASH1L, FAM13B, FBXO34, DOCK9, STRN3, ARID1B, ADAR, MAML2, SFXN4, ALG8, VWA8, UAP1, CPEB1, SPATS2L, ARCN1, CD46, PIP5K1B, HS2ST1,
PRPF38B, EDRF1, URI1, TBCE, CLIC4, YARS1, EZR, NAA16, PICALM, CUL1, XPR1, MAP3K5, ACAD10, ACSL4, UFD1, LDLRAP1, ANAPC16, MED13, VAPB, AKR1A1, LLGL2, NLK, LUC7L, TDRD3, LOC102724594,
MRTFA, PHF21A, RNF213, THAP4, SIRT2, PIK3CG, XRCC6, SLC44A5, CDCA8, MAP4, SOX6, CNOT6, LPIN1, EPS15L1, LRBA, TAC4, CHD9, WDR62, MSI2, OXSR1, WNT5B, GATAD2B, RUVBL2, AIG1, TMEM263,
CDH12, DYNC2I1, UQCC2, PI4KA, ZNHIT6, ITGA5, PHTF2, UPF2, TRA2B, DIAPH3, SEPTIN6, SIK3, ATM, TNPO1, WWC2, ZNF440, MLLT10, TBCA, KLHL22, DPEP2, ELAVL1, USP48, AHCYL2, USP9X, CNTNAP2,
NAV1, MAP4K3, TBK1, SENP6, HAGH, ZNF804B, CDC73, MACROD1, VCP, ANKRD17, NEBL, PIGL, WDFY3, CUL3, ELP2, PLEKHA5, RACGAP1, PACS1, KHDRBS1, UBR3, SLC25A36, TRIM65, TUG1, CLYBL, TRIM37,
VKORC1L1, PTPRA, RPL27, AK1, MOB3A, SYMPK, NETO2, P4HA1, PITPNB, PLA2G12A, BAZ2B, SPCS2, DENND1B, DCAF1, DPH6, PAXIP1, VPS54, RFX3, ZCCHC7, CISD2, PIK3CB, FHIT, BRIP1, DLAT, MTHFR,
ABCA3, TTLL4, GLS2, TNPO2, GNPTAB, KATNIP, KDM5B, INTS7, TMEM135, MYLIP, SLC39A11, ROCK1, MECP2, ELP4, BRWD1, RERE, STAM, RCOR1, EIF3K, RAB27B, ARID4B, EIF3M, CDYL, FOXJ3, UBE2D2,
BCR, BAIAP2L1, SRPK2, PPP6R3, TGFBR3, ELF2, SRPK1, OGG1, RORA, VHL, PRKCQ, BIRC6, NOL4L, SF3B1, PTGES2, RAB1A, MON2, CHTF8, CLTCL1, SGMS1, RC3H2, SWT1, UIMC1, TRNAU1AP, MBNL1,
INTS6L, RPL23A, PIP4K2A, GLUL, NAP1L4, GABRG3, CATSPERB, ITFG1, MKLN1, DDX17, RGS20, CMC4, DSG2, RBBP8, MLLT6, NIPAL3, PRKACB, TAF2, KDM6A, PBRM1, UBE3C, TBC1D14, CFAP161, DMTF1, NCOA1,
NFIA, ZNF789, FBXL19, CDC42BPA, COMMD1, MAST2, LRRC61, RNF149, PARD3, THOC2, KCNAB2, TUBGCP4, PPM1B, CLIP2, PMM2, EPC1, ERBB3, ATF7IP2, TMEM59, BPNT1, HELZ, AP3M1, PRKCB, DYM, GLYR1,
LONP2, EPB41, GNAQ, ADAMTS6, KIF16B, RBMX, SNX9, ZNF609, SKIC3, ADGRB3, APPBP2, UBE2D3, KIAA1958, NCKAP1, CORO1C, MARCHF7, ZFR, ACSS2, PHF20, ZNF800, ZNF623, PIP5K1C, DDI2, PABPC1, VTI1A,
TET1, FAM184A, CHPT1, NR1H2, TBC1D4, TCF20, KIF9, SORCS1, PPP2R5A, ZNF143, PHF20L1, EXOC6, SMYD3, KIAA1328, ASXL2, UBAP1, DDB1, MAP3K1, PEAK1, UQCRH, MYO19, PCDHB16, ZNF217, CDK6, GRB2,
ITPR1, TMED3, RSBN1, EVI5, S100PBP, UBE2R2, STRIP2, BICD1, STX5, EZH2, STX8, DENR, SLC5A3, KRT19, PPP3CC, EPB41L2, NUDCD3, FNBP1, ZDHHC14, MYO18A, TRIP4, DOT1L, HADHB, LPCAT2, RPL31,
GRB10, NAP1L1, BMP2K, NFX1, RICTOR, RHOA, AGAP3, PPM1H, MBNL2, DYNC1LI2, KMT2A, BCAS3, TMEM131L, PSD3, DENND5B, TRIM5, HDDC2, IREB2, SPATS2, UBAP2, BOD1L1, SKAP2, KPNA4, INTS4, IMMP1L,
IGF2BP2, RNF138, CUL5, YWHAE, TXNDC11, UNC13D, FRRS1, IGF2BP3, THRB, EPC2, SMG6, ZNF573, GSE1, ACTN1, THRAP3, ZNF146, HERC3, PROS1, NR2C2, TUT4, CTCFL, UBTF, CDC42BPB, ST6GAL1, HNRNPA3,
PRKRIP1, SAMSN1, ANKRD11, CDK17, CSNK2A2, RAD51B, CLASRP, TMEM168, SLC25A21, ATXN2, ATRN, EPS15, LYAR, FBXO42, SFXN1, TRIT1, ZC3H18, GTF2F2, TPST2, GTF3C1, PLCL1, RABGAP1L, NR6A1, USP47

Down-regulated or lower (498):
PRNP, H2AC6, ANP32B, BACH2, EGFL7, VPS41, LTN1, SETX, TLK1, CDC42SE2, MED15, GCLM, SLC3A2, CDC16, TRAPPC9, ADNP, SND1, P4HB, PRKCA, CCDC138, MIB1, MYO9A, RNF216, MINDY2, KLHDC4,
PHACTR2, VCL, BCAT1, BTRC, NOL10, EXT1, DHX15, XRCC4, RPSA, ZMYM4, GSTP1, NMT1, ATL3, KIF21A, CDK19, HYOU1, DHX36, RRAS2, RSRC1, ATP13A3, PHF3, RBM3, SRRM2, AGPAT5, STT3A,
UBL4A, HYCC2, TIAM2, TBC1D8, THADA, FNBP4, GART, RRM1, ENO1, PUS7, SATB2, SMAP1, CLNS1A, LRIF1, NPRL3, TASOR2, DENND4A, HERC2, HNRNPU, PRKD3, ADAM17, ERGIC1, ELOF1, SMG7, HUWE1,
POLE2, ARHGAP6, ANKIB1, BZW2, NEK7, ST8SIA6, PPHLN1, ANKRD27, UTP4, UBE2E1, HBG1, SEMA4B, DIAPH1, SPG11, EGLN3, FAM13A, KIF14, FTL, BTBD7, ABCC4, SEPTIN11, TTC7B, MTHFD1L, MBTPS1, DIP2A,
SRBD1, ARPC1B, BRCA1, FKBP5, ATP9B, SFTPA2, YDJC, RRP1B, SLTM, SAMD4A, PDLIM5, ECPAS, WWOX, NEDD4L, NEK1, EFTUD2, SACK1A, TBC1D32, DST, WRN, DCP1A, ARIH1, SLC6A8, TAMM41, ZNF407,
GANAB, FTH1, DYNC1H1, TAOK3, OXNAD1, SEC63, LDHB, CRKL, RPL38, CCDC57, LARP4, ADCY7, IGF2BP1, TMEM131, XRCC5, SLC38A1, OSBPL9, SERF2, EMP3, UBR5, CCDC88A, EEF1B2, CCAR1, MICAL2, COX4I1,
RBM39, LUZP1, UBE2Z, UBE2G2, PPP2R2A, CANX, RARS1, ST3GAL2, DHX9, SNRNP200, GLMN, POLR1B, CIAO2A, DEAF1, COMT, SESN2, RBM15, FARS2, PNPT1, SSH2, ATP2B1, TGOLN2, TMEM164, PHC3, RPS18,
DYNC2I2, DLG1, KCTD11, MAVS, LIN9, SCFD2, CR1L, SERBP1, PIGU, YWHAB, FNDC3B, XPO1, RAPGEF1, RPL28, ATAD2, NCOA6, SENP5, NDUFAF6, TNPO3, TARS1, KNL1, ERO1A, NOL9, MACO1, RPS20,
DFFA, FASTKD1, PANK3, XKR3, CBX5, TMSB10, OAZ1, KIDINS220, UBXN2A, HBE1, SLC25A13, ITCH, GATAD2A, CNTRL, HBG2, TGFBR1, EVL, LMNA, DDOST, UBA6, TSC22D2, IL6ST, SERPINB6, ATF5, TBL1XR1,
NPEPPS, TTC3, MSH2, AP3D1, TMEM41B, TMBIM6, H2AZ2, KIF4A, FAM20B, PHKB, SETD2, FOXN2, LMNB1, MACF1, PDIA4, NFE2L2, HSPA5, BRD9, KRI1, SCARB1, SPTLC2, SP3, TYK2, NIBAN1, SSBP3,
CMSS1, ANAPC5, SPIDR, GCC2, NSD2, ALG13, NBAS, PARD3B, MGA, CALR, ELOVL6, IKZF1, AGAP1, HSP90B1, JAK1, SMC4, SPTBN1, LRPPRC, CENPK, NSD1, FER, LBR, RPS21, ZBTB38, DDX56,
FAM117A, GGA2, PKIB, LRP5, NUP214, ASXL1, PRMT3, PLEKHB2, ACSL3, CAPZB, WDR20, DCAF10, MAPKAP1, NSRP1, LYN, ADD3, GOLGB1, HADHA, RBL1, USP12, SH3D19, ZNF175, FBXL13, URB1, PAICS,
MTMR3, HMGCS1, RACK1, B3GALNT2, RBM26, HNRNPR, HSPA9, DENND1A, ATG14, AURKA, PCM1, CEP85, SCAI, PSMD14, NIN, LRRC4B, PSMD1, ASPM, ARL8B, SCD, EIF4G1, RC3H1, MRPS25, FLNA, ZMYND8,
ORC5, MCU, BPTF, LARS1, TRRAP, LRRC8B, APRT, CDKAL1, OGA, PPARD, CUL2, WAC, ECD, RMND5B, RPL35A, DCAF17, CCDC12, CDK5RAP2, BCOR, LRP12, CHKA, KHSRP, EPRS1, ETF1, ROCK2,
HIPK2, GFPT1, EIF3B, MAN2A1, MEIOB, WARS1, HIP1, BDP1, KDM5A, HSP90AA1, AKAP9, AAK1, SLC35F2, CENPC, IMMP2L, ELOVL5, SELENOI, DESI2, RALY, FAM171A1, ATF7IP, PRKDC, PHLPP1, FAM135A, DNAJC11,
AUH, CKAP5, ARB2A, NLN, NUCKS1, ACBD6, ACTR3, USP34, TNFRSF10B, SLBP, EIF3A, RTN4, RPS8, TIMP1, AHNAK, NR3C1, TRIM24, NCAPG, PPP1R21, MKI67, RPS9, CENPF, TRIM33, RPLP0, OGT,
MAP1B, SLC38A10, BSG, SLC2A3, QSER1, SLC25A12, CDK13, RPS5, ETV6, SCLT1, TFDP2, PTP4A2, ASPH, RPS2, CLSPN, PRRC2B, ZNF394, RPL15, PI4KB, SLC7A11, TACC3, NCAPD2, HP1BP3, RPL30, LIMS1,
AKAP11, TPR, HERC1, IGF2R, B4GALT5, HNRNPDL, SMARCA4, TCP1, DMWD, SBNO1, PTBP3, MRPL13, STIM1, HMGA1, ITGB1, GPCPD1, TPX2, STXBP5, BRD4, ARHGAP12, FUBP3, TAF1D, SLC25A37, RPS10, CALU,
MEIS2, JARID2, H3-3B, NOL8, RELN, ABL2, KRT8, EEF1A1, BIN3, IDE, SQSTM1, PCSK7, RPS12, KDM4B, SEC31A, CEP290, MTFR1, SNX14, HERC4, ABL1, P2RX1, RAB3GAP2, RAB10, VEPH1, NPAT,
TTC17, H2BC8, MARCHF3, METAP1, RPS11, CCSER2, VPS13D, SPATA17, CWF19L2, ARHGAP11B, SETD5, CHCHD2, EIF4G2, PRKCSH, ST3GAL3, DMD, BLM, RPAP3, STAT5A, NEDD4, ZFPM2, HOOK3, RANBP2
